# CARS1

Organism: Homo sapiens
Source: Harmonizome dataset LINCS L1000 CMAP CRISPR Knockout Consensus Signatures
Set type: gene perturbation
Association: gene-gene associations by differential expression of gene A following perturbation of gene B
Measurement: gene expression by L1000 assay

cysteinyl-tRNA synthetase 1 (NCBI Entrez Gene Database, 833)

Increased expression (249):
CHAC1, ASNS, DDIT4, PHGDH, PSAT1, GARS1, KRT14, ATF4, XBP1, PCK2, STC2, ARHGEF2, SHMT2, SLC3A2, WARS1, SLC7A11, SLC7A5, EIF4EBP1, INHBA, DDIT3, SARS1, ASS1, SERPINB5, H1-0, MARS1,
GREM1, MTHFD2, NEAT1, SLC1A4, SLC18A1, CTH, PRSS3, TSC22D3, NIBAN1, CEACAM5, CBS, YARS1, TRIB3, EIF5A, TARS1, ARNT2, AARS1, SERPINB2, CEBPG, SLC38A1, LARP6, SLC1A5, FGFR1, PYCR1, AZGP1,
COL11A1, TRIM29, TCN1, EPRS1, ACTC1, MID1IP1, GADD45B, ANO1, SLC7A1, ANKRD11, PELI1, CRISP3, XPOT, RGS4, RABGGTB, AMIGO2, TNFAIP2, CEACAM6, INPP4B, APOD, TLE4, YBX3, CALML5, BTG1, PKD1P1,
KRT6A, ACSL1, TPD52L1, LAMC2, ATF3, HSPB1, DNAJB2, HMOX1, CEBPB, PPP1R15A, CARS1, PKP1, LGR5, JAG1, KLK5, SPATS2L, ANXA1, HERPUD1, NPY, KRT5, CEMIP, GCNT3, CSTA, IFRD1, ALDH1A1,
BTF3P11, IRS2, FMOD, NPIPA1, KLK10, COMP, MCM2, NUPR1, INHBE, KRT6B, MYC, AKAP12, AOC1, CALB1, UPP1, KRT17, OGT, ADM, GABRP, PFKL, VEGFA, DSG3, SQSTM1, TPP1, CADM1,
HIP1R, PLCXD1, IARS1, MMP7, MAN2C1, TFF3, NARS1, DSP, CLPX, DEPTOR, CDK5RAP3, IGF2R, EIF6, FRMD4B, MYRF, TESC, CAPN3, VLDLR, GADD45A, NTRK2, GATA6, TSPO, GDF15, SLC38A2, LSM5,
BRD4, LAMB3, PSG5, ADAP1, PAN2, CST1, CXCL11, TXNRD1, GRB10, PLAAT3, CAMTA2, TNIP1, HSPA1A, TSPAN8, KRT15, HOMER3, ECM1, HSPA6, PARP6, BCL2L2, S100P, KLK8, CLTB, PERP, KLF6,
CX3CL1, KLK6, MAP2K1, REG1A, LIF, JUNB, CRCT1, CLIC4, S100A14, TNFSF4, JUP, PIEZO1, EEIG1, FXYD5, TPSAB1, ELF3, LONP1, EMX2, INAVA, HGS, NECTIN3, RRAGC, ZCCHC8, SFN, SPRR2B,
SMOX, PDZK1IP1, CALML3, PLXND1, TMEM176A, TM4SF4, MYO15B, KLF5, OGA, BCR, XIC, DGKA, COL10A1, NAGK, TNFAIP8, DYNC1LI2, LAD1, SST, GAREM1, SNAI2, CLK2, DHRS2, ACADVL, RELB, HS2ST1,
NID2, THBS2, CNPY2, CTSE, SCG5, IPO13, RUNX1, EIF2S2, CCNL2, COL5A2, PABPC4, CLCN7, SH3YL1, RRAGD, TMBIM1, SLC25A6, CBLC, GTPBP2, MINK1, IKZF1, GOT1, GAB2, HAPLN1, TMPRSS11E

Decreased expression (250):
CLU, CHKB, XPO7, S100A8, TMT1A, LGALS13, THBD, ID1, FGFR3, BAMBI, SPRED2, SPARCL1, REEP1, HOPX, EMP2, SELENOP, NR2F2, TNC, ZBTB18, HBB, PBK, SPARC, PRKAR2B, KIF20A, DLGAP5,
TFPI, IFITM1, TIMM22, NR2F1, LRP4, EFEMP1, SLC22A4, EFHD1, ITGAE, STOM, PLK1, SRI, CDCA4, EMP3, TAF9B, CD302, DERA, SSBP2, LPCAT1, SORL1, GPM6A, FAM8A1, CETN2, TXNDC9, HMGN2,
AURKA, JPT1, MAOA, RAB23, CDC42, DLEU1, TUSC3, RFC3, UBR7, SLC25A15, CKS2, BAG2, GSTA4, SDHAF3, LEPR, SERPINF1, MRPL17, RPS6KA5, SNRPG, SHCBP1, PTGER4, PTGES, BST2, MUC4, VAMP8,
GLO1, SETMAR, ITGB3, CKAP2, LCP1, PEX2, TTK, ENSA, B3GALNT1, AKR1C3, CENPF, LSM3, RLIG1, OTULINL, CLIC3, WWTR1, TSPAN13, CD320, COQ2, BIRC5, SKP1, CCNF, SELENBP1, NFIB, SELENOT,
ANOS1, OLFM1, FCGBP, HOXA5, S100A4, ISG15, LSM2, ID4, SOHLH2, CCNA2, AOX1, PPBP, PAK1IP1, KIAA0232, TKTL1, COPS4, MLF1, GLUD2, SHOX2, KLHL23, MCM6, GTSE1, MDFIC, PNMA1, CHRDL1,
MYBL1, ABCG2, ARPC5, RBBP4, POLE2, IFIT1, LMO2, PLAT, PRR5L, FCER1A, NEK2, TBC1D9, BEX3, PON2, SUB1, CTNNAL1, UAP1, CXCL13, CAV1, PRDX3, RPA3, CAPZB, FUCA1, CCNE2, CLEC3B,
POLR2L, PKIG, SRPX, CES1, SLC26A3, DCAF16, HSPA4L, ARL6IP1, GPD1L, ALPL, ATP6V1D, CDCA3, PI3, ANGPT1, COX16, DIRAS3, SFRP1, PLOD2, DYNLT3, MARCKSL1, TRMT5, GABARAPL2, NPY1R, IFI30, H2AX,
NSL1, TRAPPC3, NGRN, HMGCS1, RIN2, SLC5A6, GLRX5, TMEM38B, EIF4E, TDP1, PROM1, PSME1, LAGE3, HAT1, TBC1D4, HMGB3, CXCL14, TEAD1, GINS2, SMYD3, PRPF4, CARMIL1, SPON1, BCAP29, DIPK1A,
LYRM2, TMEM14B, CNOT7, NCAPG, CRIPT, NT5C3A, HLA-DRA, SDC2, KAZN, KIF4A, SLC14A1, HNMT, PTP4A2, ATG5, CTNND2, TEX30, FGFR4, NUDT15, MOB1A, PALLD, SLC25A13, TRAPPC4, FAIM, PTPRZ1, CPVL,
DNMT3B, RRM1, EIF4G1, CDKN2C, KYNU, MAP2K6, DYNLT1, AGPAT5, NDRG3, TCEAL1, AQP3, PLAAT4, UBE2C, COMMD10, ACYP2, CCDC86, DTYMK, VBP1, RTN2, GPSM2, CDK1, SINHCAF, PRDX2, NINJ2, GLIPR1

Link: https://ncbi.nlm.nih.gov/gene/833
